# SARS-CoV MA15_Day7-PFU-10^2_None_GSE33266

Organism: Homo sapiens
Source: Harmonizome dataset GEO Signatures of Differentially Expressed Genes for Viral Infections
Set type: virus perturbation
Association: gene-virus associations by differential expression of gene following viral infection
Measurement: gene expression by microarray

Increased expression (300):
GINS4, SPACA1, SEC13, STAT5A, ZNF503, LOC100130560, PLD2, PRKCH, COA5, COL4A3, TRIM29, KHDRBS1, PDGFRL, FGF9, FASTKD5, PYGO2, BSPRY, ZBTB45, CALCRL, MAPK7, LOC440934, KLHL22, LOC100507388, RORC, PNISR,
CHRNA9, DIO1, SIN3B, AHNAK, KRTAP3-1, IGFN1, DNAAF2, RNF150, CARD19, SYTL1, FIBIN, CSPG4P1Y, LINC00294, GMIP, KCNE3, SLC16A9, HOXA9, AKAP9, RHOH, EXOSC2, GRB2, RET, AQP2, PLA2G2E, CXCR4,
POU5F1P3, TNFSF8, APOB, GART, AFAP1, CHPF2, TAFAZZIN, FGB, MYCBPAP, STK38L, TEP1, KHK, MIDEAS, TRPM7, SERPINB13, TMEM109, NLN, PSMA3, FLT3, ZBTB8A, SF3B2, PTPMT1, MTFR1, FAM114A2, SPAG8,
MCM3AP, RPLP0, ARL8B, HDIP1, OR9G4, PAX1, IPMK, VMA22, DIAPH3, MAN1C1, ZNF775, CARMIL1, RORA, SLC24A3, DBF4, TRAP1, EFCAB11, CPVL, ZNF181, HSPA6, PAXIP1, ZNF451, GNL1, DNAJB12, RNF146,
GPX4, NOD2, CYP4Z1, GALNT7, ZNF160, ATAD2, PSME1, WDTC1, PRG3, LOC729506, ABL1, CBFA2T2, CHST14, ADAMTS9, ADAM32, PRCP, NRIP3, SNRPD1, ODC1, SLC75A1, NBEAL2, MAFK, CENPM, TCTN3, CTDSP2,
SERPINH1, CHN2, SFT2D2, CEP63, FSTL1, ZCCHC8, TLR1, ZDHHC15, PLEKHN1, TMTC3, YIPF6, UBE2U, SCN8A, SCRN3, POLA1, RBX1, HTR2A, CDC42EP5, ANKS6, MACIR, DNAJB14, ZNF282, TEKT2, KGD4, CCDC51,
DPCD, RAD54B, SPATA4, SULT2A1, RHOJ, RFC5, CDK4, PARD3, WDR12, MRPS14, SCAMP2, ADGRF1, TRAF3, MTDH, SMU1, IQUB, TRMT1, SPRY2, VAMP1, ATP11B, NDUFB6, LETM1, PART1, CIB4, EEF1A1,
PCBP1, GADD45GIP1, MPP7, SNAPC2, AGMO, H3C2, NEDD8, PCYOX1, LASP1, MYO1G, MXRA5, ERBB4, RBM33, OSBPL1A, CUL4A, ACTB, MAGEA6, CNDP2, PSD, SLC36A3, FBLIM1, VAX1, GTSF1, SEMA4B, SLC7A9,
DPYS, TMEM71, SERPINE1, PTTG1, KPNA7, RPS6KA2, PLXNB3, SEPTIN1, SORD, DHRS4, PDCD2, RFC2, CRNN, GGCT, CDC73, ZFP1, RAB11FIP1, MNX1, ESRP1, SCGB3A1, DENND4B, VPS11, PEG3, NRF1, SLC3A1,
GPNMB, ZDHHC9, PXMP2, NLRP4, ANKS3, GEMIN6, ZNF761, SIN3A, TMEM196, MOGAT2, H2BC11, HLA-B, FRMD3, MAGT1, WDR41, SPINK1, SPACDR, USP30, RNF112, ZNF814, TFR2, LOC286071, PEX26, CBLN2, DFFB,
CSTF2, SMPD4, PDE6B, NSDHL, PDCD2L, MYO1D, HACD3, TXNL1, FSCN3, TTC6, PTPRH, APOOL, ST7, POLA2, SMC2, TMTC4, TRIM10, TUBB3, ROPN1, TBC1D2B, TMEM121, TUBA3E, CAMKK2, STRBP, TM9SF4,
FKBP11, AKIP1, LOC284561, PKHD1, JUN, KTN1, SLFN11, NRAS, ATP6V1B2, DECR1, MGAT2, ATP1B1, C1orf21, ZNF431, EXOC2, PPP1R17, VEGFA, MYH7, PTTG2, FMOD, C1orf115, PHLDA2, HMGB2, GRSF1, PNPLA2

Decreased expression (300):
KCNJ3 FAM187B TMPRSS11B DHX36 ADORA3 RPS23 DTD1 SLC5A2 NCOA4 SNCAIP SSTR2 OR10C1 ADRB3 SLC1A6 GRAMD4 COXFA4 ANTXR2 OSGIN1 FAM43B PCMTD1 KCTD15 CCDC3 CCDC83 INPP1 PALM2AKAP2
ACTR3B HSD11B2 SPPL3 PMPCA KRTAP9-3 XPO6 SMC3 PTGFRN ABHD16B CXCR5 CYP2F1 ATL2 RPL30 ANKRD13C-DT PRRX2 KRTAP17-1 PLEKHM2 CBLL2 FTMT TXLNG BPIFA3 NEURL4 CCNT2 SLC25A14 THOC3
OTUD5 CPNE4 ANKRD62 SPOCK1 THBS2 CTSC POLR3F ELP1 GSN SCCPDH SNORD114-3 KRT19 B3GALNT2 PRB4 SIPA1L3 P4HA1 ACVR2A ADGRE3 RIPK4 MMS19 CAPRIN1 PPIB FZD6 DYNLT1 GATA1
ARK2C MTARC2 GPKOW CDHR1 TRIM6 ADARB1 FNIP1 SLC5A6 ASH2L GIMAP2 ZNF879 GOLGA6L2 CISD2 GRP HS3ST3A1 WDR86 FLNA FBXL5 RAB30 RAD50 PDE4C ANKRD45 OR2AG2 GRPR LEFTY2
TNFAIP3 IL5RA SF3B4 ZNF438 PRKAG2-AS1 ARPC2 SNAP29 CFHR4 MFAP3 PRTFDC1 PCSK2 GLIS2 TEX101 KRT13 ZFP28 CNTN6 AQP4 PPFIA2 ESRRB NIPAL1 GRAP2 EPS8 FCGBP SETD3 RNASE3
TCEAL8 SERF1A SLC15A5 CLDN4 MON1B FOS KANK1 PARP2 SEC23A DHX9 NFKBIL1 TOR1AIP2 PPARG CYFIP1 GPRIN3 DIP2C GJD3 GTF2H3 CYP2R1 CDCA8 WDR5 GAGE1 CHRNG MEOX2 LSS
G3BP1 VPS4B PSD3 SEMG2 CYBC1 PPP1R10 NRBP1 MMP7 DAB2 ARL1 VNN3P MAGEA1 MAN2A2 DGAT2 CADM1 IL15 DAPK3 PGK1 FBXO24 SNX8 NKX2-2 YIF1B FBXO44 PINX1 RASSF4
GSTA5 KCNS1 AP1S3 BNC1 MAN1B1 MUSK IGHM OSGEP BDKRB1 SH3TC1 USP38 EIF4ENIF1 AOX1 PEX5L FGFR1OP2 TGFBR1 LACTB DENND4C LOC100129312 ATP6V0D1 FLJ36000 LAMC2 ZBTB20 RASD1 QRFP
CA4 STK17B LNX1 HOXC13 GLTP PARG PTPDC1 INPP5E POLR2J POMC MAP3K11 INMT IMPDH1 LYRM4 IDH3G LCN12 MCRS1 MBD2 EPHB4 JPH4 JMJD7 RAD23B NCOA1 LOC389831 KCNA2
HGD AZI2 C3orf18 CD53 NECTIN1 ASIC1 XDH ACSM2A NEURL2 STYX PRDM4 NDUFS1 THOC6 DSTYK TNRC6B KIN ST18 UBE2Q1 EBI3 SNRPA1 LOC441124 TBC1D4 SCD C1orf198 TINAGL1
CGGBP1 A1CF RGMA AHSG TNNT2 TLR6 RPGRIP1 SNX6 ZNF738 GMEB2 CFTR AMIGO2 SLITRK2 TMEM151A SYT6 MAGOH RXFP2 TP53INP2 ARID1A SLC12A9 TTL AKT1 BMS1 MRTO4 TCAP
ZNF408 PUM3 ALDH1L1-AS2 SLC2A9 CISD3 RND1 RTN4R COX7B ZNF213 ALMS1P1 P2RX3 CCL5 C11orf68 SNX21 RALB ASNSD1 IQCF1 PI16 LONP2 ADHFE1 VDR HELZ TRUB2 PAX6 ZBTB48

Study: GSE33266
Link: http://www.ncbi.nlm.nih.gov/geo/query/acc.cgi?acc=GSE33266
